# BRD-K13169950_-666_A375_6.0_h_10.0_um

Organism: Homo sapiens
Source: Harmonizome dataset LINCS L1000 CMAP Signatures of Differentially Expressed Genes for Small Molecules
Set type: small molecule perturbation
Association: gene-small molecule associations by differential expression of gene following small molecule perturbation
Measurement: gene expression by L1000 assay

Increased expression (86):
1060P11.3, ACKR3, AK4, ARC, ARID4B, ATF3, BAG3, BLVRB, BNIP3, BNIP3L, BTG2, BTG3, C14orf132, CCN5, CDKN1A, CITED2, DDIT3, DDIT4, DEPP1, DHRS2, DNAJB1, DNAJB4, DNAJB9, DOK5, EGR1,
FCGBP, FTH1, GAB2, GADD45A, GADD45B, GATA6, GLRX, GMPR, H2BC12, HBP1, HEPH, HILPDA, HK2, HMOX1, HOXD1, HSPA1A, HSPA6, HSPH1, IER2, IER5, JMJD6, JUN, JUNB, KDM3A, MAFF,
MAP1LC3B, MEG3, MXI1, NAMPT, NR4A1, NUPR1, NXN, OSER1, P4HA1, PFKFB3, PMAIP1, PPP1R15A, RARRES2, RIOK3, RLF, RNMT, S100A9, SAT1, SCGB1D2, SCGB2A1, SDC3, SLC24A3, SLC2A3, SLC38A1, SLC7A11,
SOS1, SPON1, SQSTM1, SULT1A1, TCEAL9, TMEFF1, TMEM158, TXNRD1, VEGFA, WT1, ZFP36

Decreased expression (53):
- HOXA10 (homeobox A10)
- TM4SF1 (transmembrane 4 L six family member 1)
- KIF2C (kinesin family member 2C)
- TNC (tenascin C)
- RRS1 (regulator of ribosome synthesis 1)
- LGALS1 (galectin 1)
- ACP6 (acid phosphatase 6, lysophosphatidic)
- CSGALNACT1 (chondroitin sulfate N-acetylgalactosaminyltransferase 1)
- PLK1 (polo like kinase 1)
- HMGA2 (high mobility group AT-hook 2)
- CIRBP (cold inducible RNA binding protein)
- CCND1 (cyclin D1)
- TGFA (transforming growth factor alpha)
- YIF1A (Yip1 interacting factor homolog A, membrane trafficking protein)
- ANAPC13 (anaphase promoting complex subunit 13)
- PRSS23 (serine protease 23)
- SPTSSA (serine palmitoyltransferase small subunit A)
- IMPDH2 (inosine monophosphate dehydrogenase 2)
- ADGRG6 (adhesion G protein-coupled receptor G6)
- EREG (epiregulin)
- SMYD2 (SET and MYND domain containing 2)
- TIMM9 (translocase of inner mitochondrial membrane 9)
- PRR7 (proline rich 7, synaptic)
- CCNF (cyclin F)
- FXYD2 (FXYD domain containing ion transport regulator 2)
- CTSC (cathepsin C)
- CEMIP2 (cell migration inducing hyaluronidase 2)
- DCPS (decapping enzyme, scavenger)
- NPM3 (nucleophosmin/nucleoplasmin 3)
- ALCAM (activated leukocyte cell adhesion molecule)
- RCN2 (reticulocalbin 2)
- CENPA (centromere protein A)
- UBE2C (ubiquitin conjugating enzyme E2 C)
- COL9A3 (collagen type IX alpha 3 chain)
- CCNA2 (cyclin A2)
- CD59 (CD59 molecule (CD59 blood group))
- TGFBR2 (transforming growth factor beta receptor 2)
- EPHA3 (EPH receptor A3)
- MGLL (monoglyceride lipase)
- AREG (amphiregulin)
- KANK1 (KN motif and ankyrin repeat domains 1)
- AURKA (aurora kinase A)
- GRB14 (growth factor receptor bound protein 14)
- ELK3 (ETS transcription factor ELK3)
- B3GNT1
- TOP2A (DNA topoisomerase II alpha)
- AMD1 (adenosylmethionine decarboxylase 1)
- HOXA5 (homeobox A5)
- ERLIN1 (ER lipid raft associated 1)
- PPARG (peroxisome proliferator activated receptor gamma)
- KIF20A (kinesin family member 20A)
- NRP1 (neuropilin 1)
- AGTR1 (angiotensin II receptor type 1)
